CRCGN015_MCF10A_48H:B22
Homo sapiens, Harmonizome dataset Carcinogenome Chemical Perturbation Carcinogenicity Signatures

5-(4-{2-[methyl(2-pyridinyl)amino]ethoxy}benzyl)-1,3-thiazolidine-2,4-dione 104.84 um perturbation at 48 h in MCF10A (Carcinogenome)

Set type: small molecule perturbation
Association: gene-small molecule perturbation associations by differential expression of gene following small molecule perturbation
Measurement: gene expression by L1000 assay

Increased expression (275):
SERPINE1 WIF1 GLRX HBA1 HMGA2 GARS1 DRAP1 ASNS AXIN1 SQSTM1 DNAJB2 PYGB GDI1 AARS1 FAM50A MTHFD2 SSH3 PCK2 DDX10 LAGE3 MAP4K4 TALDO1 SLC3A2 SLC7A11 MACF1
SLC67A1 EGR1 TOMM34 SH3BGRL3 CDPF1 GPX4 PHGDH DUSP6 TTC17 MUTYH SRC FOSL1 HDLBP G0S2 GMPPA ACADVL TXNRD1 C2CD2 FAM131A PGAP6 PTPN1 UPP1 ATF4 LGMN CHAC1
GDF15 HTRA1 NME3 DVL1 UBL4A TIMP1 CARS1 IER3 PORCN TAC4 MACROD1 PLA2G4B PYCR1 TAFAZZIN IKBKG STXBP2 PPARG EMD RPN1 COL6A2 EPHX1 DUSP5 VRK2 HADHB ELOVL1
ADA LAD1 PPDPF TWF2 VAT1 SDC4 SPHK1 SPG11 HBEGF USP11 RAP1GAP CUL7 ITGA10 CDC42BPB NPDC1 MAGED4B CDK16 CAMTA2 HSPB1 IL36RN TIMM17B PSAT1 SDR39U1 GK EGR3
TRABD TLCD3A KRT1 VPS52 MZT2A POLD4 STX1A RBP4 BCAP31 NDN SLC20A1 SQOR GDPD2 SMPD4 PLCXD1 ATG4B TMBIM1 MLPH HGS HHIPL2 FNDC4 PLCD1 RIPOR1 SEC61A1 RTL8C
CDK5RAP2 S100A12 SEMA4A ATP6AP1 GALE CYB5R2 GPR153 HMOX1 UPK1A HMGCL TSKU MZT2B APOA2 TNFRSF21 LMTK1 CXCL2 GPX2 NDUFA10 FAM3A HEXB SYNE3 NDUFB4 GDF5 STAMBP ATF3
PREB CHMP2A EIPR1 SLC7A5 RAPGEFL1 PKP1 ACVR1 MBD5 HMGA1 H1-0 ECI1 GTF2IRD1 UBA1 GLG1 IGFBP1 OPLAH GFPT1 PLXNA3 PACSIN3 STUB1 CIRBP MRC2 ZMYM2 RTN4 NPAS2
MAST4 PLAUR GMPS LIF GRINA NALF2 EIF5AL1 FAM193A GRK2 SLC52A2 FOS TNFRSF6B GAK TRIB3 SKIC2 RAB15 RGL2 TMEM214 MRPS16 MFGE8 COL5A3 ARL6IP4 MKNK2 AKR1C3 PCBP1
ZMIZ1 ANKRD11 B4GALT2 GNL1 ANO1 VCAN MANBA GPRASP1 SPRR3 HLA-A TMEM134 LRRC20 OLAH VSIG2 SLC43A1 YARS1 P4HB INTS11 DLGAP4 GSTT1 RXRA LOC124907782 ETFB RNF39 CCNA1
CRCT1 SSR4 EFEMP2 SERPINB8 NDUFV1 PLIN2 ZFP36 TIPARP MAPK13 LYPLA1-TCEA1 ZNF692 EFL1 TERF2IP SLC2A10 GNA15 MFHAS1 BMAL2 SUN2 LARP6 PRRX2 ARPC1B HAS2 HS1BP3 PTK6 TMPRSS11E
IGF2BP2 NLRX1 ANO10 KDM7A GATAD1 UPK3A NPIPB5 LOC122539214 ARFGAP1 ARID3B ARID3A IL4R ENTPD3 SLC16A6 ATG13 MAST2 MGAT4B EFS AKR1C1 NR1D1 TNPO3 CYP27A1 ENTPD6 NAB2 SPINT1

Decreased expression (396):
ANXA3, PLK2, MSMO1, PRR15L, LZTFL1, TXNDC9, DIPK1A, TNFSF10, FAM13B, ZNF35, COG7, SHQ1, C1QB, CD24, ITGAE, AOPEP, DNAJA1, ADRB2, ZNF318, HMGCS1, FASTKD3, MFAP3, THAP1, SLC25A46, PEX2,
ZCCHC10, PPM1D, TMEM50A, CTNNAL1, XPA, ZBTB35, ASTE1, ISCA1, FBXL2, TGFBR1, TMEM267, ACOT9, RABIF, MIS12, KIF20A, CHRNB1, IFIT5, MYNN, G3BP1, REEP5, P2RY13, PPP1R8, C1QA, ELOVL6, ZNF227,
PLS1, DUSP14, PSMA2, MED21, SYNJ2BP, UBE2J1, TTC1, BBS10, TTI2, SOCS5, ZNF669, TIMM10B, ZNF14, TWSG1, PHACTR4, TLR3, KANSL2, MACIR, RBM23, HERC6, SMYD2, CDC23, H2AZ2, CRIPT, TGFBR2,
GDE1, CD46, KITLG, MAT2B, NCK1, ZNF557, NFYB, RBMS3, CDK7, LSM5, DHX40, RIC8B, RPS6KB1, DCAF6, ATG5, PUS7, SKP1, TCTA, COX16, MTRR, PLEKHF2, TCEAL4, TMEM115, WDR47, ZDHHC6,
UNC13B, ADPRM, NME1, RRS1, MAD2L1, YIPF5, PDLIM1, RSU1, CRNKL1, ARFIP1, KANSL1, PRSS12, GIMAP6, DRAM1, PCDH12, CAVIN2, PNPO, TRIAP1, TTC33, DDX6, LAP3, EFNB2, PAIP1, MED7, IDI1,
TMEM14A, ANOS1, PIGK, HSBP1, ZNF443, NME7, SLC7A6, B3GNT2, HOXA4, PPP1CC, SAP30L, TMOD3, MOGAT2, ARPP19, PALS1, GINS3, COL4A1, CHURC1-FNTB, ANKRD49, DHX9, LSM3, EPB41L4A, SYNPO, RUNDC3B, C1GALT1C1,
CDH5, SLC1A3, DSG2, ZNF197, GPD2, HSPA14, GFI1, INPP4B, SMG8, CHRNA5, YARS2, MEIS1, FBXO34, MATCAP2, SESN1, UTP25, CYP51A1, RAB30, SLCO2B1, PANK3, FANCF, UXT, ADI1, RXYLT1, TMEM131L,
TMEM184C, SS18L2, LIMK2, CASP7, DBH, NR2F2, STOM, CSNK1G3, OSGEPL1, STARD13, SRI, GIN1, FXN, SPDL1, KIF11, DNMT3L, SPON1, PIERCE1, GTF3C4, SMNDC1, CCDC186, COMMD10, KRT81, LYRM2, DAG1,
WDR3, STMN1, ZNF510, COQ7, MRPS17, GTF2B, TOR1AIP2, IPO8, IFT38, FJX1, SRSF3, RNF38, SINHCAF, SGCB, PRKAA1, ITGB8, NOL8, KDM3B, NOAZFP, TRIP13, ANKRD10, CLIC4, TASP1, CCNB2, UBA5,
HEMK2, STMN2, KBTBD4, NUP160, MCMBP, RPUSD2, PBK, ZNF45, MRPS14, ZNF544, BPNT2, DYNC1LI1, NEFM, RGS2, CELF2, RFX5, HTR2B, STS, EZR, TWF1, ZNF33B, HEXIM1, REEP1, MLLT3, TNIP1,
UBE2B, FBXO3, HCCS, CDC42EP3, THG1L, IL18, STOML2, CPAP, ADGRE5, LAPTM4B, TRIM22, DEXI, DNAAF2, NUBP2, EGFL8, HOXA5, CEMIP2, MAP3K13, DCTN5, NOP16, NUP133, PYDC1, MICB, MED31, PDCL,
MCAT, BIRC5, TWNK, ZNF134, GRWD1, ZNF322, CCDC6, SAR1B, RFC3, DCK, PPP6C, ZNF180, RALA, MRFAP1L1, PRRG4, ZNF200, CFAP20, ZNF189, LSM6, STEAP4, MRPL48, IRF1, FRS2, NEDD9, MS4A6A,
ARMC7, TFB2M, ZFP30, CALCRL, ABT1, MFSD1, QRSL1, ZKSCAN4, ZNF354A, ZNF629, NEK7, LYRM4, PSME3, AUH, NDNF, NME5, EMCN, OXSM, GAR1, SNX2, TIMM10, TMCO1, HTD2, BRIX1, PHACTR1,
DCTN4, FIS1, SYF2, TOPORS, SETD6, TAX1BP3, EDN1, IRF8, FERRY3, MAB21L1, RBM48, CREBL2, ZBED8, TBK1, EAPP, HMGB3, CCL8, PSME1, IFIT3, MGAM, PGC, CTBP2, SOSTDC1, SNRPE, UTP20,
VCX3A, POLR3F, HHAT, TATDN2, ZDHHC3, SERF1A, TRMT1L, HARS1, CCND1, PRDX4, TSFM, KIAA0040, PSMA4, HIPK3, INSIG2, RESF1, FAR2, TEFM, LANCL2, ABI1, PSMG2, ARHGDIB, ST6GALNAC5, DAZAP2, RAD51C,
CYCS, METTL18, NLRP2B, DCTPP1, UBE2N, IFIT1, SPTLC1, RAB27B, ARHGAP15, SNIP1, ASDURF, SLC2A5, ARHGEF3, WDR5B, ADGRF5, NOTCH1, BZW2, TRIM2, THSD7A, CLINT1, HMGB2
